Set: NDC80
Species: Homo sapiens
Database: Harmonizome dataset CM4AI KOLF21J CRISPRi Gene Perturbation Atlas
Description: NDC80 kinetochore complex component. This gene encodes a component of the NDC80 kinetochore complex. The encoded protein consists of an N-terminal microtubule binding domain and a C-terminal coiled-coiled domain that interacts with other components of the complex. This protein functions to organize and stabilize microtubule-kinetochore interactions and is required for proper chromosome segregation. [provided by RefSeq, Oct 2011] (NCBI Entrez Gene Database, 10403)
Set type: gene perturbation
Association: gene-gene perturbation associations by differential expression of gene A following perturbation of gene B
Measurement: gene expression by RNA-seq

Increased expression (287):
SUMO4, DNAH2, IFIT5, ELAPOR1, ACOT1, SFRP5, PKLR, LEAP2, SCN10A, KLHL1, ARHGEF38, LOC124900192, KLHL17, SYBU, AQP1, MFAP4, GREM2, NOD2, HSD17B3, S100A2, GREP1, TEX22, ATOH7, MMP19, C19orf84,
ITPRID1, GPER1, MINAR2, CCR10, RUNDC3B, ADAMTS15, GLUD2, ZEB2, FGF23, ENAM, FAM167A, ADAMTS9, AKR7L, PI15, CATSPERD, ACTG2, SLC46A2, ADAM32, CX3CL1, SLC28A3, MUC1, OSGIN1, CASP4, UNC45B, SNPH,
GUCY2F, GUCY2D, DRP2, UGT1A8, ZNF554, HCST, PER2, KCNE4, TTLL2, LGR6, EDAR, HYKK, SYNJ2BP, DRICH1, ZBTB42, OR10A6, PTAFR, NME5, TMEM171, FAM90A1, RSPO1, SHCBP1L, PNCK, TAL2, CRYGN,
C1orf232, KY, GPX2, FKBP6, ALX4, SATB1, BNC1, IGSF23, ENKUR, PROC, LY6H, IMPG2, LAMA4, GRK2, ODAD1, SMIM45, H4C11, H4C12, SMIM43, H3C14, CCNP, H2BC3, TEKTIP1, TAFA3, SMIM41,
CCN3, GGTA1, SYT15, FAM107A, C1orf87, DNAI2, ISM2, FPR3, TBX21, P2RY2, PLVAP, LHCGR, SIX1, ABCC2, JOSD1, IL11RA, DEFB1, TEX101, LRRN4CL, LTA, ARMC12, SCART1, MTMR11, LECT2, TPTE,
NR1I2, KCNG2, PRRG2, VSX2, ACMSD, CHADL, HTR4, TBC1D26, BATF2, IGFBP7, RNF128, GBA3, DCAF12L2, NGB, PDCL2, EBF3, DCDC2B, ACKR3, PTPN7, MAOB, UQCRB, LRRC38, TEAD4, FGF16, STARD5,
CHRNA6, CARD9, CCDC159, RND1, CCL27, MUC16, ANKFN1, APBB1IP, HSPA1L, SCML4, KLF1, ENTPD2, SLC11A1, TRIM55, CERKL, OR56A3, SEMG1, P2RX1, SLC22A24, KCNN4, ERICH6, LYL1, F10, RGS11, SLC14A1,
APOC2, PTK6, CFAP58, NWD2, DUSP26, EMCN, CCDC78, WNT4, CD180, RASGRF1, RPL12, FAM181B, UPK1A, NKPD1, ZNF831, ADH6, RNF133, HLA-DPA1, IKZF3, LDHC, SPON2, RHOV, KRTAP13-4, HFE, GGN,
TNMD, AZU1, ADAP1, MSMP, GPRC5D, SLC38A8, PF4V1, IDI2, CD36, SPATA12, GBX1, IFI27, TM4SF19, ARHGAP24, C22orf39, POP4, NYAP1, TCEAL1, PACRG, ACSL1, PTPN12, SOCS7, RPL5, ANAPC13, ZMAT3,
TACR3, MTMR6, RPSA, NCALD, LTAP1, NAA15, EPHA5, ZNF154, COA3, ARL5B, DDX28, LOC124903233, PAOX, CLK1, ZIK1, ZNF106, DRAXIN, NUDCD2, SPSB2, CNTN5, RPS25, RPS24, EVA1C, TMX1, EIF1B,
RNFT1, ESYT3, CHST9, RPL17, AP3B2, VRK3, TAF1A, GAREM1, KIF24, ZBTB26, MGST1, TUBB3, IL34, MED8, LMAN2L, ZDHHC7, SOS1, RTTN, HSP90AB1, PODXL, SULT1A1, FKBP4, ZNF425, LTA4H, BRD8,
RBM8A, OPHN1, SNW1, SF1, RNF213, FAM43A, RPL38, CRIP2, MSR1, ARSD, GDPGP1, RNASEL

Decreased expression (124):
- CLASP2 (cytoplasmic linker associated protein 2)
- NBEA (neurobeachin)
- SPDYE18 (speedy/RINGO cell cycle regulator family member E18)
- ZNF385C (zinc finger protein 385C)
- ZXDB (zinc finger X-linked duplicated B)
- CCDC160 (coiled-coil domain containing 160)
- CDC42EP2 (CDC42 effector protein 2)
- JAG2 (jagged canonical Notch ligand 2)
- PRSS53 (serine protease 53)
- CD96 (CD96 molecule)
- ABCC3 (ATP binding cassette subfamily C member 3)
- CMKLR1 (chemerin chemokine-like receptor 1)
- STBD1 (starch binding domain 1)
- AKAP3 (A-kinase anchoring protein 3)
- PRX (periaxin)
- LIPG (lipase G, endothelial type)
- PCDHA5 (protocadherin alpha 5)
- LIN37 (lin-37 DREAM MuvB core complex component)
- MTHFSD (methenyltetrahydrofolate synthetase domain containing)
- PNMT (phenylethanolamine N-methyltransferase)
- DEF6 (DEF6 guanine nucleotide exchange factor)
- KCNIP3 (potassium voltage-gated channel interacting protein 3)
- RGPD6 (RANBP2 like and GRIP domain containing 6)
- SGMS2 (sphingomyelin synthase 2)
- ANPEP (alanyl aminopeptidase, membrane)
- WNT5A (Wnt family member 5A)
- TEF (TEF transcription factor, PAR bZIP family member)
- GSTM2 (glutathione S-transferase mu 2)
- DNAH6 (dynein axonemal heavy chain 6)
- GRIK1 (glutamate ionotropic receptor kainate type subunit 1)
- WFS1 (wolframin ER transmembrane glycoprotein)
- JUN (Jun proto-oncogene, AP-1 transcription factor subunit)
- FBRS (fibrosin)
- DNAH17 (dynein axonemal heavy chain 17)
- PSPN (persephin)
- SEC14L6 (SEC14 like lipid binding 6)
- SGK2 (serum/glucocorticoid regulated kinase 2)
- PEX11G (peroxisomal biogenesis factor 11 gamma)
- ZNF497 (zinc finger protein 497)
- CFAP100 (cilia and flagella associated protein 100)
- FAT2 (FAT atypical cadherin 2)
- LY6L (lymphocyte antigen 6 family member L)
- MMAA (metabolism of cobalamin associated A)
- LINC02560 (long independently transcribed non-coding RNA 2560)
- SPATA18 (spermatogenesis associated 18)
- TBKBP1 (TBK1 binding protein 1)
- NRIP2 (nuclear receptor interacting protein 2)
- CD248 (CD248 molecule)
- NAALADL1 (N-acetylated alpha-linked acidic dipeptidase like 1)
- PRRT1 (proline rich transmembrane protein 1)
- FBP1 (fructose-bisphosphatase 1)
- ELAVL3 (ELAV like RNA binding protein 3)
- CGNL1 (cingulin like 1)
- FBP2 (fructose-bisphosphatase 2)
- FAM174A (family with sequence similarity 174 member A)
- OTUB2 (OTU deubiquitinase, ubiquitin aldehyde binding 2)
- IDO2 (indoleamine 2,3-dioxygenase 2)
- SLC9B1 (solute carrier family 9 member B1)
- POLQ (DNA polymerase theta)
- PHTF1 (putative homeodomain transcription factor 1)
- CDH4 (cadherin 4)
- ELL (elongation factor for RNA polymerase II)
- GRK5 (G protein-coupled receptor kinase 5)
- TMEM220 (transmembrane protein 220)
- RINL (Ras and Rab interactor like)
- EHMT1 (euchromatic histone lysine methyltransferase 1)
- TMTC2 (transmembrane O-mannosyltransferase targeting cadherins 2)
- SHQ1 (SHQ1, H/ACA ribonucleoprotein assembly factor)
- RTL10 (retrotransposon Gag like 10)
- IPO5 (importin 5)
- DNAAF11 (dynein axonemal assembly factor 11)
- ANKRD6 (ankyrin repeat domain 6)
- ARID3A (AT-rich interaction domain 3A)
- FOXH1 (forkhead box H1)
- ANAPC4 (anaphase promoting complex subunit 4)
- KIAA1549L (KIAA1549 like)
- DOK6 (docking protein 6)
- RIOX2 (ribosomal oxygenase 2)
- ZFC3H1 (zinc finger C3H1-type containing)
- NCOA2 (nuclear receptor coactivator 2)
- B4GAT1-DT (B4GAT1 divergent transcript)
- WDR70 (WD repeat domain 70)
- PSMD2 (proteasome 26S subunit ubiquitin receptor, non-ATPase 2)
- LUZP2 (leucine zipper protein 2)
- DIPK1B (divergent protein kinase domain 1B)
- HILPDA (hypoxia inducible lipid droplet associated)
- ZNF616 (zinc finger protein 616)
- MCF2L (MCF.2 cell line derived transforming sequence like)
- BTN2A2 (butyrophilin subfamily 2 member A2)
- LETM1 (leucine zipper and EF-hand containing transmembrane protein 1)
- STON2 (stonin 2)
- ETAA1 (ETAA1 activator of ATR kinase)
- MTSS1 (MTSS I-BAR domain containing 1)
- DOC2A (double C2 domain alpha)
- CDH18 (cadherin 18)
- CREB3L2 (cAMP responsive element binding protein 3 like 2)
- CAMKK2 (calcium/calmodulin dependent protein kinase kinase 2)
- CSTF2 (cleavage stimulation factor subunit 2)
- MYOF (myoferlin)
- CCNC (cyclin C)
- CCDC191 (coiled-coil domain containing 191)
- EHHADH (enoyl-CoA hydratase and 3-hydroxyacyl CoA dehydrogenase)
- CD83 (CD83 molecule)
- SMIM13 (small integral membrane protein 13)
- ABCG1 (ATP binding cassette subfamily G member 1)
- SUN1 (Sad1 and UNC84 domain containing 1)
- OS9 (OS9 endoplasmic reticulum lectin)
- DNAJC19 (DnaJ heat shock protein family (Hsp40) member C19)
- ZNF202 (zinc finger protein 202)
- HMGXB3 (HMG-box containing 3)
- NXN (nucleoredoxin)
- ZKSCAN3 (zinc finger with KRAB and SCAN domains 3)
- COP1 (COP1 E3 ubiquitin ligase)
- HSDL2 (hydroxysteroid dehydrogenase like 2)
- CRABP1 (cellular retinoic acid binding protein 1)
- AIP (AHR interacting HSP90 co-chaperone)
- PDCL (phosducin like)
- FAM169A (family with sequence similarity 169 member A)
- XPO4 (exportin 4)
- USP47 (ubiquitin specific peptidase 47)
- ZNF343 (zinc finger protein 343)
- RNFT2 (ring finger protein, transmembrane 2)
- NPAS2 (neuronal PAS domain protein 2)
- CNOT7 (CCR4-NOT transcription complex subunit 7)
